# NFkB
Organism: Homo sapiens
Source: PROGENy, expression response to pathway perturbation

Most responsive genes, best first:
Up: TNFAIP3, CXCL2, CCL20, NFKBIA, CXCL8, RELB, NFKB1, TNFAIP2, ICAM1, IL6, NFKBIE, NFKB2, CXCL3, SLC2A6, NINJ1, WTAP, BCL2A1, BIRC3, CD83, TICAM1, CXCL1, RIPK2, INHBA, CSF2, TNIP1, DRAM1, TRAF1, IRAK2, TLR2, TNF, MSC, IKBKE, GCH1, CXCL5, IL1A, BID, PTX3, EHD1, CFLAR, SDC4, TNIP2, TNFSF15, IFNGR2, MAP3K8, IL1RN, CYLD, IL23A, IL36G, CCL2, KYNU, STAT5A, B4GALT1, IL1B, TNIP3, IFNAR2, HIVEP1, NKX3-1, CFB, TRIP10, CSF3, IRF1, TNFRSF9, CXCL6, NFKBIZ, CD40, OLR1, EFNA1, C11orf96, LTB, EBI3, IL7R, UBE2Z, SOCS3, ELOVL7, TIFA, REL, IL32, NFKBIB, STX11, KMO, ANKLE2, NECAP2, TNFAIP8, TNFAIP6, PPP4R4, RNF19B, HIVEP2, SOD2, ANKRD33B, SGPP2, BIRC2, CXCL11, SLC11A2, PRDM1, SLC41A2, TMEM217, IL15, CD80, MARCKS, IFIH1, EDN1, CLIC4, RELA, DENND5A, PLAU, N4BP1, TP53BP2, DTX2, DAPP1, TAPBP, CLDN1, IL15RA, AMPD3, RND1, CD44, SERPINA3, MRGPRX3, MMP10, CD70, GPR132, SERPINB9, RHCG, PLAGL2, UXS1, ZC3H12C, CLUHP3, C3, VCAM1, NOCT, C1QTNF1, PANX1, BMP2, PPP3CC, TCIM, PSTPIP2, DUSP16, TYMP, JUNB, DNAAF1, RAP2C, TAP1, APBA3, IER3, HLA-F, CHST2, GSAP, HMGN2P46, LINC01465, CSF1, CD82, NFE2L3, ABTB2, LYN, IRGQ, NBN, POU2F2, MMP12, PIM3, ITGB8, SQOR, GBP3, TANK, CCL5, SLC39A8, PTGIR, CCL7, CREB3, ICOSLG, GBP2, IRAK3, SQSTM1, WNT5A, SOCS1, RNF144B, ETS1, TNC, MMP9, IL12B, PLAUR, PPP1R15A, IL18R1, CLEC4E, CD69, RIGI, LACTB, CYP7B1, UPB1, CDC42EP2, SRC, BMAL2, SUSD6, OPTN, RHBDF2, LRP12, NMES1, TNFAIP1, SBNO2, PLA2G4C, NAMPT, PDE4B, PML, ZMIZ2, CD274, PMAIP1, PTGS2, PDGFB, TSLP, CTHRC1, SRGN, CXCL10, GBP1, C10orf55, STAT4, SLC25A37, FEZ1, IL6ST, ARL5B, BTG3, IL4I1, PARP12, USP12, LINC00158, DAXX, NIPAL4, HS3ST3B1, TRIM47, S100A12, CASP5, TMEM106A, SERPINB2, IRF7, P2RX4, CLEC2D, G0S2, CYP27B1, BDKRB1, PLK3, FMNL3, LIF, NECTIN2, USP43, SLC31A2, CASP7, TRAF3, CHMP4B, HCK, GRAMD1A, ADPRH, LHFPL6, PELI1, B4GALT5, CCL4, CCL8, PATL1, BTN2A1, MYO10, GP1BA, ISG20, CDKN2B, IGFL1, NR4A3, NEURL3, GPR84, ATP2B1, B2M, SCARF1, RILPL2, FBRS, ZBTB10, RAP1B, FCAR, PNPLA1, MSANTD3, MMP13, SLAMF7, JAK3, MT1M, FFAR2, PDPN, DHX58, CANT1, CTSS, RCAN1, GRINA, CH25H, PDGFRL, IFIT3, SIX5, CD48, KCNJ2, MAFF, CCL19, KDM6B, PTAFR, SAMSN1, LAMB3, STARD5, DCUN1D3, FNDC3B, GPR176, EREG, KRT6B, TRAF2, TRIM36, ZNF697, VNN1, CD47, KLF6, BTN2A2, MREG, TLNRD1, NFKBID, NCOA7, CCNL1, AKR1B1, RHBDL2, ZBTB17, PPARD, SLC25A28, DNAJB5, CSRNP1, RARRES1, PTGER4, GRAMD2B, GBP5, CYTH1, GNA15, PIK3R5, HELZ2, KLF9, ZXDA, IRF2, PTPN1, PLA1A, ATF5, SYNGR3, PIK3AP1, MMP14, MTF1, CHST7, IDO1, SDCBP, BAZ1A, TNFSF9, ARID5A, ETS2, RNF207, SLC7A2, CCR7, GBP4, ZNF267, NOD2, APOL3, SLC1A2, ZBTB46, CCL18, PARP14, CEBPD, APOL6, CD58, SLC12A7, IFIT2, GATA6, MMP19, PPP1R18, SAV1, PI3, OAS3, SLC9A8, LGALSL, RRAD, IL10RA, SELE, CASP4, ETV3, SAMD9L, LITAF, ECE1, PNRC1, NAB1, NRP2
Down: POLG2, ZNF589, NFATC3, CEBPA, THAP11, BAG4, ABHD10, PIP4P2, FRAT2, NPRL2, SMARCA2, RNF125, MAPKAPK5-AS1, NAA16, MTARC1, ZNF398, SRPK2, TEX2, THYN1, RHOBTB2, STX10, ZYG11B, CLPX, JADE1, CIPC, XPA, CEP63, ZNF57, TRERF1, MBLAC2, ZHX3, HLTF, SDHAF1, GGA2, ZBTB18, ALDH3A2, IRAG2, PCM1, PRAG1, OSGEPL1, LIAS, IRF4, PWWP3A, PDIK1L, NUDT6, PIP4K2B, PDHB, INTS8, PRKACB, NDUFB5, SLC35A1, ANKMY2, CCDC51, SLC25A38, ABCC5, HADH, RWDD3, PTCD3, ZBTB44, CNOT7, EIF3L, VPS26B, PPIL3, DIS3L, DEF6, CRTAP, MTERF2, GPD1L, OXA1L, RITA1, GDE1, DBT, NAA40, LUC7L3, FRAT1, PURA, IARS2, FAM217B, SDHAF3, PREPL, TRIT1, ASB13, BTBD1, IMP3, ZNF420, RGS14, NUDT16, MLLT10, UBAC1, PPP2R5A, PLA2G12A, CSTF1, AGGF1, RPRD2, AFG3L2, MRPS30, SNX30, CETN3, ORMDL1, SEC11A, ASTE1, C15orf61, HHEX, ZNF573, ZNF174, XPO7, MIS18BP1, SYK, ADH5, RGS18, ERLIN2, LYL1, METAP1, PTPN4, ZZZ3, CXCR2, STRBP, ECI2, CTCF